# 3hr diazepam

Organism: Rattus norvegicus
Source: Enrichr library TG GATES 2020
Set type: genes differentially expressed in rat or human cells and tissues after a compound
Resource: https://toxico.nibiohn.go.jp/english/

Genes (132):
- Ablim3 (actin binding LIM protein family, member 3)
- Adora2b (adenosine A2B receptor)
- Adra2b (adrenoceptor alpha 2B)
- Ahctf1 (AT hook containing transcription factor 1)
- Alas1 (5'-aminolevulinate synthase 1)
- ALDR5
- Ammecr1l (AMMECR1 like)
- Anks4b (ankyrin repeat and sterile alpha motif domain containing 4B)
- Por (cytochrome p450 oxidoreductase)
- Arrdc3 (arrestin domain containing 3)
- Bfar (bifunctional apoptosis regulator)
- Brd10 (bromodomain containing 10)
- Ccdc77 (coiled-coil domain containing 77)
- Cd52 (CD52 molecule)
- Cds2 (CDP-diacylglycerol synthase 2)
- Chordc1 (cysteine and histidine rich domain containing 1)
- Clec2d2l2 (C-type lectin domain family 2 member D2 like 2)
- Cobl (cordon-bleu WH2 repeat protein)
- Cpa3 (carboxypeptidase A3)
- Cpt1a (carnitine palmitoyltransferase 1A)
- Dcp2 (decapping mRNA 2)
- Dhx58 (DEXH-box helicase 58)
- Dock6 (dedicator of cytokinesis 6)
- Eif4ebp3 (eukaryotic translation initiation factor 4E binding protein 3)
- Ero1b (endoplasmic reticulum oxidoreductase 1 beta)
- Errfi1 (ERBB receptor feedback inhibitor 1)
- Eva1a (eva-1 homolog A, regulator of programmed cell death)
- F8 (coagulation factor VIII)
- Fahd1 (fumarylacetoacetate hydrolase domain containing 1)
- Fam20c (FAM20C, golgi associated secretory pathway kinase)
- Fcnb (ficolin B)
- Fitm2 (fat storage-inducing transmembrane protein 2)
- Gadd45a (growth arrest and DNA-damage-inducible, alpha)
- Gadd45b (growth arrest and DNA-damage-inducible, beta)
- Gck (glucokinase)
- Giot1 (gonadotropin inducible ovarian transcription factor 1)
- Gpatch4 (G patch domain containing 4)
- Gucy1b1 (guanylate cyclase 1 soluble subunit beta 1)
- Homer1 (homer scaffold protein 1)
- Id2 (inhibitor of DNA binding 2)
- Id4 (inhibitor of DNA binding 4)
- Ifi27l2a (interferon, alpha-inducible protein 27 like 2A)
- Ifi44 (interferon-induced protein 44)
- Igg-2a (gamma-2a immunoglobulin heavy chain)
- Inhba (inhibin subunit beta A)
- Ints6l (integrator complex subunit 6 like)
- Kank1 (KN motif and ankyrin repeat domains 1)
- Kcnj15 (potassium inwardly-rectifying channel, subfamily J, member 15)
- Kcnj8 (potassium inwardly-rectifying channel, subfamily J, member 8)
- Klf2 (KLF transcription factor 2)
- Klf9 (KLF transcription factor 9)
- Lmo7 (LIM domain 7)
- LOC100912151
- LOC100912167 (uncharacterized LOC100912167)
- LOC100912622
- LOC102546432
- LOC102554026 (uncharacterized LOC102554026)
- Lpar6 (lysophosphatidic acid receptor 6)
- Lyst (lysosomal trafficking regulator)
- Mab21l3 (mab-21 like 3)
- Mafb (MAF bZIP transcription factor B)
- Map7d1 (MAP7 domain containing 1)
- Marveld1 (MARVEL domain containing 1)
- Mcm10 (minichromosome maintenance 10 replication initiation factor)
- Mfsd2a (MFSD2 lysolipid transporter A, lysophospholipid)
- Mid1ip1 (MID1 interacting protein 1)
- Mrpl50 (mitochondrial ribosomal protein L50)
- Mt2 (metallothionein 2)
- Myorg (myogenesis regulating glycosidase)
- Nampt (nicotinamide phosphoribosyltransferase)
- Nav2 (neuron navigator 2)
- Nceh1 (neutral cholesterol ester hydrolase 1)
- Nfe2l2 (NFE2 like bZIP transcription factor 2)
- Nol8 (nucleolar protein 8)
- Otub2 (OTU deubiquitinase, ubiquitin aldehyde binding 2)
- Pard3 (par-3 family cell polarity regulator)
- Pcdh18 (protocadherin 18)
- Pdp2 (pyruvate dehydrogenase phosphatase catalytic subunit 2)
- Per2 (period circadian regulator 2)
- Plxna2 (plexin A2)
- Pmepa1 (prostate transmembrane protein, androgen induced 1)
- Pold3 (DNA polymerase delta 3, accessory subunit)
- Ppan (peter pan homolog)
- Ppcs (phosphopantothenoylcysteine synthetase)
- Ppp1r3b (protein phosphatase 1, regulatory subunit 3B)
- Pptc7 (protein phosphatase targeting COQ7)
- Rb1 (RB transcriptional corepressor 1)
- RBM12B1
- Rbm14 (RNA binding motif protein 14)
- Rbm7 (RNA binding motif protein 7)
- Retreg1 (reticulophagy regulator 1)
- RGD1559600 (RGD1559600)
- Ripk4 (receptor-interacting serine-threonine kinase 4)
- Rnf144b (ring finger protein 144B)
- Rnpc3 (RNA-binding region (RNP1, RRM) containing 3)
- Rsrp1 (arginine and serine rich protein 1)
- RT1-T24-4 (RT1 class I, locus T24, gene 4)
- Rtn4rl1 (reticulon 4 receptor-like 1)
- S1pr1 (sphingosine-1-phosphate receptor 1)
- Sdc4 (syndecan 4)
- Shisa3 (shisa family member 3)
- Slc10a2 (solute carrier family 10 member 2)
- Slc13a4 (solute carrier family 13 member 4)
- Slc19a2 (solute carrier family 19 member 2)
- Slc34a2 (solute carrier family 34 member 2)
- Slc35c2 (solute carrier family 35 member C2)
- Slc38a3 (solute carrier family 38, member 3)
- Slc39a10 (solute carrier family 39 member 10)
- Srsf4 (serine and arginine rich splicing factor 4)
- Stard5 (StAR-related lipid transfer domain containing 5)
- Stx2 (syntaxin 2)
- Tcf7l2 (transcription factor 7 like 2)
- Tent5a (terminal nucleotidyltransferase 5A)
- Tgif1 (TGFB-induced factor homeobox 1)
- Thoc5 (THO complex subunit 5)
- Tnfrsf11b (TNF receptor superfamily member 11B)
- Tppp (tubulin polymerization promoting protein)
- Trib3 (tribbles pseudokinase 3)
- Trim25 (tripartite motif-containing 25)
- Tsc22d1 (TSC22 domain family, member 1)
- Tsku (tsukushi, small leucine rich proteoglycan)
- Tuba4a (tubulin, alpha 4A)
- Tubb2a (tubulin, beta 2A class IIa)
- Ubd (ubiquitin like modifier D)
- Xiap (X-linked inhibitor of apoptosis)
- Ypel2 (yippee-like 2)
- Zcchc24 (zinc finger CCHC-type containing 24)
- Zeb2 (zinc finger E-box binding homeobox 2)
- Zfhx3 (zinc finger homeobox 3)
- Zfp207 (zinc finger protein 207)
- Zfp68 (zinc finger protein 68)
- Zfp758 (zinc finger protein 758)
